Organism: Homo sapiens
Source: Enrichr library HDSigDB Human 2021
Set type: gene signatures collected for Huntington's disease research
Resource: https://www.hdinhd.org/

Genes (45):
AHNAK ALDH1A1 ANGPTL4 ASNS ATP1A2 CARTPT CDK5RAP2 CDKN1A CDR2 DUSP6 EFHD1 F3 FRMD8 FRMD8P1 GPNMB GRIN2C HMOX1 HTRA1 IGFBP2 IGFBP7 IGSF1 IMPACT KCTD13 LMO4 LRP10
MAOB MARCKS MBP NQO1 OLIG1 PAQR8 PMP22 SLC38A3 TCAP THRSP TP53INP2 UGT1A1 UGT1A10 UGT1A3 UGT1A4 UGT1A5 UGT1A6 UGT1A7 UGT1A8 UGT1A9

Gene set: Htt-N171-19Q Changed Genes In Rat Striatal Neurons GSE1918
Study: GSE1918
